azapropazone-6522
Homo sapiens, Harmonizome dataset CMAP Signatures of Differentially Expressed Genes for Small Molecules

Set type: small molecule perturbation
Association: gene-small molecule associations by differential expression of gene following small molecule perturbation
Measurement: gene expression by microarray

Increased expression (100):
- AKAP7 (A-kinase anchoring protein 7)
- ALDOB (aldolase, fructose-bisphosphate B)
- ARHGAP26 (Rho GTPase activating protein 26)
- ARRB2 (arrestin beta 2)
- ATP1A2 (ATPase Na+/K+ transporting subunit alpha 2)
- ATP6V0A2 (ATPase H+ transporting V0 subunit a2)
- B3GNT4 (UDP-GlcNAc:betaGal beta-1,3-N-acetylglucosaminyltransferase 4)
- BAZ2B (bromodomain adjacent to zinc finger domain 2B)
- BDKRB1 (bradykinin receptor B1)
- CACTIN (cactin, spliceosome C complex subunit)
- CALB2 (calbindin 2)
- CDC42EP1 (CDC42 effector protein 1)
- CDKN1C (cyclin dependent kinase inhibitor 1C)
- CFAP45 (cilia and flagella associated protein 45)
- CHRND (cholinergic receptor nicotinic delta subunit)
- CLCN4 (Cl-/H+ antiporter 4)
- CRTC1 (CREB regulated transcription coactivator 1)
- CTDP1 (CTD phosphatase 1)
- CYLD (CYLD lysine 63 deubiquitinase)
- DENND3 (DENN domain containing 3)
- DNAJB5 (DnaJ heat shock protein family (Hsp40) member B5)
- DRC11 (dynein regulatory complex subunit 11)
- DTNA (dystrobrevin alpha)
- EDNRA (endothelin receptor type A)
- EFCAB6 (EF-hand calcium binding domain 6)
- EPHB2 (EPH receptor B2)
- ERAP1 (endoplasmic reticulum aminopeptidase 1)
- FAAP24 (FA core complex associated protein 24)
- FRS3 (fibroblast growth factor receptor substrate 3)
- FSTL3 (follistatin like 3)
- FZR1 (fizzy and cell division cycle 20 related 1)
- GFER (growth factor, augmenter of liver regeneration)
- GREB1 (growth regulating estrogen receptor binding 1)
- GSTA1 (glutathione S-transferase alpha 1)
- HDAC11 (histone deacetylase 11)
- HLA-DOA (major histocompatibility complex, class II, DO alpha)
- HYAL3 (hyaluronidase 3)
- ICOSLG (inducible T cell costimulator ligand)
- IL1RN (interleukin 1 receptor antagonist)
- ITPR2 (inositol 1,4,5-trisphosphate receptor type 2)
- KCNJ15 (potassium inwardly rectifying channel subfamily J member 15)
- KIR2DS1 (killer cell immunoglobulin like receptor, two Ig domains and short cytoplasmic tail 1)
- LIN7A (lin-7 cell polarity scaffold A)
- MAF (MAF bZIP transcription factor)
- MAP2K2 (mitogen-activated protein kinase kinase 2)
- MAP2K7 (mitogen-activated protein kinase kinase 7)
- MAX (MYC associated transcriptional regulator X)
- MED16 (mediator complex subunit 16)
- MFAP3 (microfibril associated protein 3)
- MIER2 (MIER family member 2)
- MIIP (migration and invasion inhibitory protein)
- MIR622 (microRNA 622)
- MST1R (macrophage stimulating 1 receptor)
- NEDD4L (NEDD4 like E3 ubiquitin protein ligase)
- NEFH (neurofilament heavy chain)
- OGA (O-GlcNAcase)
- OR2B6 (olfactory receptor family 2 subfamily B member 6)
- PAOX (polyamine oxidase)
- PCDH1 (protocadherin 1)
- PI4K2A (phosphatidylinositol 4-kinase type 2 alpha)
- PIAS4 (protein inhibitor of activated STAT 4)
- PIN1P1 (peptidylprolyl cis/trans isomerase, NIMA-interacting 1 pseudogene 1)
- PKD1L1-AS1 (PKD1L1 antisense RNA 1)
- PLCD1 (phospholipase C delta 1)
- PPP5C (protein phosphatase 5 catalytic subunit)
- PRKACA (protein kinase cAMP-activated catalytic subunit alpha)
- PYY (peptide YY)
- RAD54L2 (RAD54 like 2)
- RALGPS2 (Ral GEF with PH domain and SH3 binding motif 2)
- RASSF7 (Ras association domain family member 7)
- RCAN1 (regulator of calcineurin 1)
- RELB (RELB proto-oncogene, NF-kB subunit)
- RETREG1 (reticulophagy regulator 1)
- RNF5 (ring finger protein 5)
- ROCK2 (Rho associated coiled-coil containing protein kinase 2)
- RPLP2 (ribosomal protein lateral stalk subunit P2)
- SH2D2A (SH2 domain containing 2A)
- SIRPA (signal regulatory protein alpha)
- SLC16A4 (solute carrier family 16 member 4)
- SLC30A3 (solute carrier family 30 member 3)
- SLC6A15 (solute carrier family 6 member 15)
- SLC7A1 (solute carrier family 7 member 1)
- SLC7A8 (solute carrier family 7 member 8)
- SMG6 (SMG6 nonsense mediated mRNA decay factor)
- ST3GAL6 (ST3 beta-galactoside alpha-2,3-sialyltransferase 6)
- TAB1 (TGF-beta activated kinase 1 (MAP3K7) binding protein 1)
- TBXA2R (thromboxane A2 receptor)
- TCP10L (t-complex 10 like)
- TENM4 (teneurin transmembrane protein 4)
- TIMM8A (translocase of inner mitochondrial membrane 8A)
- TLN1 (talin 1)
- TOR4A (torsin family 4 member A)
- TRIB2 (tribbles pseudokinase 2)
- UGT2B15 (UDP glucuronosyltransferase family 2 member B15)
- USB1 (U6 snRNA biogenesis phosphodiesterase 1)
- USP2 (ubiquitin specific peptidase 2)
- WIPI2 (WD repeat domain, phosphoinositide interacting 2)
- ZMYM6 (zinc finger MYM-type containing 6)
- ZNF44 (zinc finger protein 44)
- ZNF76 (zinc finger protein 76)

Decreased expression (99):
PCDH12, PDE6B, ERN2, MRPS18C, NPFFR1, RPGRIP1L, PTGES2, MBTPS2, LLPH, SYBU, ADM, STAG3L4, RAB3IL1, EMSY, ZNF778, PDGFD, USP5, CFAP44, BAGE, MMP2, NOL12, HCFC2, ONECUT2, SCYL2, SYNC,
HAMP, EAF2, PITX2, GABPA, LRP2, THBS3, CDON, MAGEF1, LRRC8D, CHRNA5, INSIG2, CEP97, LZTS3, ZSCAN26, KLHL25, C8ORF60, ANP32A-IT1, TARP, CHAC1, NEDD4, ZBTB22, SGPP1, CD82, HOXB2, DCTN4,
SECTM1, CLDN15, CYP26A1, ENTPD7, BRIP1, NFE2L3, ERCC6, LTBP2, CACNG1, IL4R, RAB11FIP5, SCGB2A2, SH2B3, MGC12488, ATAD2B, ARHGAP5, GAREM1, TMEM120B, HMOX1, PLEKHO2, SLC25A21, TBL1XR1, GMCL1, MORC3, LRIG1,
ASB7, DZANK1, GUSBP3, ALDH1A3, TTBK2, TMEM254, IL17RA, ZNF74, KLF7, MPP3, SCML1, GTF3C5, DYSF, ADGRG2, ZNF516, TTC4, PCK1, ZNF329, ITGA3, SRD5A3, SGCG, KLF3, THUMPD2, CYP1A1
